CLPP_KO_GSE40207_379_mouse_liver
Mus musculus (genes given as human orthologs), Harmonizome dataset GEO Signatures of Differentially Expressed Genes for Gene Perturbations

Study: GSE40207
Link: http://www.ncbi.nlm.nih.gov/geo/query/acc.cgi?acc=GSE40207
Set type: gene perturbation
Association: gene-gene associations by differential expression of gene A following perturbation of gene B
Measurement: gene expression by microarray

Increased expression (205):
SLC12A4, TENT5A, FMO3, AVPR1A, TMEM101, ASS1, GSTM1, TSPAN5, OASL, IGFBP2, VAV2, IGFBP1, NPAS2, CCDC97, SLC38A10, GBP4, FASTKD2, SASS6, PCSK1, OLAH, GBP7, GSTA5, LRRC23, PTGR1, DOK4,
GSC, DMBT1, CNTN5, OR5D16, ETNPPL, CHKA, EMP2, FXYD3, GJB6, HPX, RPL13, PHF11, ZCRB1, PCDH18, CACNB3, ZAN, ZNF800, MCL1, ARHGEF39, IFIT3, TMEM51, MRPL58, TMEM198, GIP, PLXNA2,
KCNV1, MPZL1, LPL, CXXC1, PPIA, PROCR, PLA2G5, SLCO2A1, CD9, VWC2, GNG11, NXPH1, RGS16, LY6E, CXCL13, JDP2, PROM1, KRTAP26-1, KMT2B, VLDLR, GPR22, NLRC5, NAIP, TMEM25, DAG1,
MYCBP2, ELAC2, PSEN2, CENPO, MARCHF11, RXFP2, MAP2K4, LRRC8C, NR0B2, FLVCR2, ELAC1, OAS1, RNF144A, PTGDS, SAMD9L, CDV3, CLDN7, IP6K2, IRF7, CXCR6, OAS2, LEPR, RSAD2, PLEK, BMAL1,
DIS3, RNF139, ASGR1, LGALS3BP, BCL2L10, TCF24, NDRG1, STX11, SH2B2, ZBTB16, RPL19, SHOC2, LIPC, SCEL, SCRIB, ACOT1, OTX1, OSGIN1, OLIG3, ABCG5, PNCK, MBNL2, KCNMB4, PNRC2, HMOX1,
SLC16A11, XAF1, PPARGC1A, MVB12A, CNPY2, TEAD1, SMIM22, ABCA8, POLE2, NMI, NCCRP1, TEX19, VEGFB, PTCHD4, TCFL5, CCND1, GOLM1, BCL2L2, FAF1, CSDE1, ABI1, SF3B5, ABCG8, GLS, ABHD2,
FABP5, BOLA1, LATS2, GREM2, CDH1, IFFO1, GADD45B, EIF4EBP2, CLIP3, CBR1, IKBKG, IFIT1B, TRIM66, PRSS8, TP53INP1, APOF, PNMA3, CYP2C18, CYP17A1, SLC22A17, HSD17B6, TUBA8, LPIN1, MARCO, KCNH1,
RHBDD2, IFI44, SPZ1, CLTB, USP18, TCIRG1, DCBLD1, NIPAL1, ABCD2, GBP6, CYP39A1, RNF6, CCDC187, ABCB1, STEAP2, PPP1R3G, BCL6B, FST, MAPK10, RWDD1, TMTC2, RETREG1, LPAR3, MTHFD1L, EIF5,
TM4SF5, MARCHF10, CCDC136, RENBP, SLC51B

Decreased expression (271):
FBXL18, APOA4, H4C16, PRKCZ, TMEM205, UBXN8, CHPT1, TTC39B, GPRC5B, LDHC, MESD, SOX4, C6, GNAI1, LSM5, MOGAT1, LOC729800, NFKBIE, ZSWIM7, CXCL2, FITM2, PSD3, KRT77, SLC25A30, AP4E1,
CCDC61, GSK3B, CSGALNACT1, NCEH1, MTNR1A, SULT1B1, UTRN, CRYGN, GALM, SPATA17, CPLX2, OSBPL3, HES6, PPP1R9A, UPB1, WDR19, KDM3B, CCDC22, VNN1, SERPINE2, MINPP1, RAB7A, ZNF317, LEKR1, METTL24,
LGALS1, ZFAND1, ZBED5, CLSTN3, FHIT, GPC1, HYCC1, TLR5, PAX9, GNA14, BABAM1, AQP4, ETF1, BHLHA9, PUDP, PNLDC1, CKAP2L, DCT, SDCCAG8, FRMD3, SLC9A6, KRTCAP3, OMD, STEAP4, SHBG,
CLCC1, FRZB, FAM178B, NETO2, TSPYL4, LAIR1, DEGS1, LMTK1, ELOVL3, UQCRB, FBXL13, SAA1, SETDB1, GPX7, PLIN4, CYP7B1, MAL2, ARFGAP3, DUS2, CDK5R2, AKR7A2, TSKU, NAT8, EPHA3, SMO,
IFT70B, SUCNR1, PFN2, PIGF, EGR1, CIDEA, CDK5, UMOD, MAMSTR, FABP2, RHOV, FGD4, DPY19L3, LCN2, LNPEP, H3C3, GJC2, CYP4A22, SUSD4, NUBPL, CNOT12, SLC22A7, SCARA5, ABCB9, PEX5L,
PELP1, ZNF397, CCM2L, PROCA1, CLPP, BRI3, ALAS1, ATMIN, BMS1, UNC119, ARID2, SLC22A3, FAM114A1, MYO5A, SERTM1, PSMA8, GSDMC, FAM47E, MTX3, CELA1, CAV1, MTERF2, FAM89A, FAM168B, DHX30,
BAG3, SLC13A3, INSL6, MEN1, LAD1, GADD45A, MYC, MIEN1, METTL4, SLC6A9, FITM1, DUSP23, SPC25, ID3, OLIG1, TTC39C, CYP7A1, MYSM1, FOS, ONECUT1, MAPKAPK2, PPP1R14A, SULT1C3, EPGN, ARG2,
CARMIL1, FBLN1, SAP130, BEND7, RBBP9, ZC3H12A, KLRG1, CD207, INHBE, RPS6KA5, CBX2, DMP1, SMARCA5, SAMSN1, URI1, VIT, ABCG2, ZNF24, RAI1, TPK1, NXPE2, MND1, SLC23A1, USP10, BIN1,
FUNDC2, PRKAA2, PTGER3, TTC5, RAB37, BCL6, TTLL10, CYP8B1, SCO1, ZAP70, SERPINA12, KIF14, ZNF398, ERMP1, TPMT, TUSC3, AGPAT1, ATP23, MOXD1, ASNS, TIAM2, NLRP12, CLIP4, H3C8, COLEC12,
DIO1, UCK1, SEC14L3, DBP, MSGN1, DRC8, CHRNB1, TRIAP1, LOC102723899, SDR9C7, PEPD, F2R, STAP1, CYP2U1, UGT3A1, SLC10A2, SLC35E3, PRPS1L1, ACYP2, AHCYL2, ALAS2, CAMK2N2, DHRS7B, ADAM17, ARSG,
PAQR7, SAA2-SAA4, FBF1, TSC22D1, OCSTAMP, RAB32, ADGRV1, AADAT, ASIC5, CAPN8, NOCT, ZNF329, CREB3L1, CMTR2, SNTB2, OBP2B, PMM1, GCK, ZAR1, EPPIN-WFDC6, GRIN3A
